Organism: Homo sapiens
Source: Enrichr library LINCS L1000 Chem Pert
Set type: genes differentially expressed after treatment with a drug or compound
Resource: https://clue.io/

Up-regulated or higher (60):
- SLC38A7 (solute carrier family 38 member 7)
- CACNA1I (calcium voltage-gated channel subunit alpha1 I)
- COLQ (collagen like tail subunit of asymmetric acetylcholinesterase)
- SLC30A10 (solute carrier family 30 member 10)
- CPA4 (carboxypeptidase A4)
- ZNF783 (zinc finger protein 783)
- ZNF787 (zinc finger protein 787)
- POLR3F (RNA polymerase III subunit F)
- BAHCC1 (BAH domain and coiled-coil containing 1)
- HEMK1 (HemK methyltransferase 1, mitochondrial release factors N(5)-glutamine)
- TM9SF3 (transmembrane 9 superfamily member 3)
- C5 (complement C5)
- URI1 (URI1 prefoldin like chaperone)
- RFX1 (regulatory factor X1)
- BRCA1 (BRCA1 DNA repair associated)
- AAK1 (AP2 associated kinase 1)
- PRY (PTPN13 like Y-linked)
- PLXDC1 (plexin domain containing 1)
- WASHC3 (WASH complex subunit 3)
- RPL31 (ribosomal protein L31)
- CAPZA2 (capping actin protein of muscle Z-line subunit alpha 2)
- PSMA7 (proteasome 20S subunit alpha 7)
- SLC3A2 (solute carrier family 3 member 2)
- SERPINB13 (serpin family B member 13)
- PPP1R14B (protein phosphatase 1 regulatory inhibitor subunit 14B)
- BMP15 (bone morphogenetic protein 15)
- NPEPL1 (aminopeptidase like 1)
- SNHG20 (small nucleolar RNA host gene 20)
- SPINK2 (serine peptidase inhibitor Kazal type 2)
- OTOF (otoferlin)
- MTMR7 (myotubularin related protein 7)
- ZWILCH (zwilch kinetochore protein)
- DDX17 (DEAD-box helicase 17)
- ZNHIT2 (zinc finger HIT-type containing 2)
- PLXNA1 (plexin A1)
- ZNF79 (zinc finger protein 79)
- SRC (SRC proto-oncogene, non-receptor tyrosine kinase)
- ZNHIT3 (zinc finger HIT-type containing 3)
- CTSE (cathepsin E)
- RPA1 (replication protein A1)
- PRX (periaxin)
- HAVCR1 (hepatitis A virus cellular receptor 1)
- C2orf72 (chromosome 2 open reading frame 72)
- FGA (fibrinogen alpha chain)
- IRS4 (insulin receptor substrate 4)
- RREB1 (ras responsive element binding protein 1)
- AKR7A3 (aldo-keto reductase family 7 member A3)
- ADAMTS8 (ADAM metallopeptidase with thrombospondin type 1 motif 8)
- SNAPC3 (small nuclear RNA activating complex polypeptide 3)
- KCNF1 (potassium voltage-gated channel modifier subfamily F member 1)
- PODXL (podocalyxin like)
- SLC38A6 (solute carrier family 38 member 6)
- ITIH4 (inter-alpha-trypsin inhibitor heavy chain 4)
- BBS4 (Bardet-Biedl syndrome 4)
- CLCNKB (chloride voltage-gated channel Kb)
- CDC42EP1 (CDC42 effector protein 1)
- ABCC6 (ATP binding cassette subfamily C member 6)
- CD4 (CD4 molecule)
- MAP4K5 (mitogen-activated protein kinase kinase kinase kinase 5)
- ZNHIT6 (zinc finger HIT-type containing 6)

Down-regulated or lower (37):
- ATP8B2 (ATPase phospholipid transporting 8B2)
- FASTKD5 (FASTK mitochondrial RNA regulator 5)
- DCHS2 (dachsous cadherin-related 2)
- BARX1 (BARX homeobox 1)
- GZMK (granzyme K)
- ADAMTS13 (ADAM metallopeptidase with thrombospondin type 1 motif 13)
- ACOX1 (acyl-CoA oxidase 1)
- DEXI (Dexi homolog)
- HUS1 (HUS1 checkpoint clamp component)
- BLMH (bleomycin hydrolase)
- FAM53B (family with sequence similarity 53 member B)
- NRXN2 (neurexin 2)
- CPNE6 (copine 6)
- HTR5A (5-hydroxytryptamine receptor 5A)
- CYP2A7 (cytochrome P450 family 2 subfamily A member 7)
- BNIP3 (BCL2 interacting protein 3)
- SCP2 (sterol carrier protein 2)
- CIB2 (calcium and integrin binding family member 2)
- ART3 (ADP-ribosyltransferase 3 (inactive))
- DPT (dermatopontin)
- APOE (apolipoprotein E)
- ASAP3 (ArfGAP with SH3 domain, ankyrin repeat and PH domain 3)
- CILP (cartilage intermediate layer protein)
- SESN1 (sestrin 1)
- ADSL (adenylosuccinate lyase)
- WDR26 (WD repeat domain 26)
- NIBAN1 (niban apoptosis regulator 1)
- TACC2 (transforming acidic coiled-coil containing protein 2)
- HCN2 (hyperpolarization activated cyclic nucleotide gated potassium and sodium channel 2)
- HCCS (holocytochrome c synthase)
- CD52 (CD52 molecule)
- LMO4 (LIM domain only 4)
- BCAR3 (BCAR3 adaptor protein, NSP family member)
- BTD (biotinidase)
- TOR1A (torsin family 1 member A)
- DOCK6 (dedicator of cytokinesis 6)
- ALDH3B1 (aldehyde dehydrogenase 3 family member B1)

Gene set: CPC004 HEPG2 6H-l 161982-10.0
